# CPD001 MCF7 6H-clenbuterol hydrochloride-10.0

Organism: Homo sapiens
Source: Enrichr library LINCS L1000 Chem Pert
Set type: genes differentially expressed after treatment with a drug or compound
Resource: https://clue.io/

Up-regulated or higher (47):
- ABHD4 (abhydrolase domain containing 4, N-acyl phospholipase B)
- ACRV1 (acrosomal vesicle protein 1)
- ALMS1 (ALMS1 centrosome and basal body associated protein)
- AP1M2 (adaptor related protein complex 1 subunit mu 2)
- APBB2 (amyloid beta precursor protein binding family B member 2)
- ARID4A (AT-rich interaction domain 4A)
- ARL2BP (ARF like GTPase 2 binding protein)
- ASS1 (argininosuccinate synthase 1)
- ATF7IP (activating transcription factor 7 interacting protein)
- ATP6V0C (ATPase H+ transporting V0 subunit c)
- ATP6V1E1 (ATPase H+ transporting V1 subunit E1)
- B4GALT7 (beta-1,4-galactosyltransferase 7)
- C2orf72 (chromosome 2 open reading frame 72)
- CACTIN (cactin, spliceosome C complex subunit)
- CALM1 (calmodulin 1)
- CASKIN2 (CASK interacting protein 2)
- CCDC92 (coiled-coil domain containing 92)
- CCL18 (C-C motif chemokine ligand 18)
- CCL5 (C-C motif chemokine ligand 5)
- CD8B (CD8 subunit beta)
- CENPS (centromere protein S)
- CEP135 (centrosomal protein 135)
- CEP83 (centrosomal protein 83)
- COL6A1 (collagen type VI alpha 1 chain)
- CREB3L1 (cAMP responsive element binding protein 3 like 1)
- DICER1 (dicer 1, ribonuclease III)
- DKK3 (dickkopf Wnt signaling pathway inhibitor 3)
- DUSP7 (dual specificity phosphatase 7)
- EHMT1 (euchromatic histone lysine methyltransferase 1)
- EPB41L1 (erythrocyte membrane protein band 4.1 like 1)
- EXTL1 (exostosin like glycosyltransferase 1)
- FLAD1 (flavin adenine dinucleotide synthetase 1)
- FZD1 (frizzled class receptor 1)
- GRM4 (glutamate metabotropic receptor 4)
- HFE (homeostatic iron regulator)
- HHLA1 (HHLA1 neighbor of OC90)
- INSL6 (insulin like 6)
- KLK8 (kallikrein related peptidase 8)
- LOC100507009
- NTRK2 (neurotrophic receptor tyrosine kinase 2)
- NUP133 (nucleoporin 133)
- PLEKHJ1 (pleckstrin homology domain containing J1)
- PPAN (peter pan homolog)
- TIMELESS (timeless circadian regulator)
- TOX4 (TOX high mobility group box family member 4)
- UBE3B (ubiquitin protein ligase E3B)
- UGGT1 (UDP-glucose glycoprotein glucosyltransferase 1)

Down-regulated or lower (61):
OPLAH, AK2, IDH1, ALPG, CEP76, ASB4, MAPKBP1, NPEPL1, ATP2B2, OPRM1, MIA2, RPL18, IFNA2, WSB1, MBNL1, SLC26A1, ZNF821, TALDO1, PAIP1, L1CAM, CCND2, PCBD1, REEP4, MBNL2, HBS1L,
ASMTL, PRR16, BAHCC1, RPA1, ENSA, RBMS1, IDH2, LIMK2, ENDOU, TAF1A, KLF3-AS1, CEP68, MVB12B, EDA2R, PKLR, IPO7, RAD50, TANC2, CACYBP, RREB1, NQO2, CAPG, ST6GAL1, KIAA0509, IL16,
ITGA2B, TIMM8A, JMJD7, LOC100499177, IFT122, MYO9B, CLU, BTN2A2, ATP6V0E1, CYP3A43, SOX11
